Organism: Homo sapiens
Source: Harmonizome dataset NIBR DRUG-seq U2OS MoA Box Gene Expression Profiles
Set type: drug perturbation
Association: gene-drug perturbation associations by differential expression of gene following drug perturbation
Measurement: gene expression by RNA-seq

Increased expression (19):
MYL6, RPL18A, VPS28, KRT17, COX8A, C19orf33, MYL2, HSPB1, NDUFA11, ECI1, RPS14, COX6B1, RPS18, MFAP2, RPS27, FIS1, RPL28, RPL37A, MDK

Decreased expression (5):
- LRRC37B (leucine rich repeat containing 37B)
- FKBP1A (FKBP prolyl isomerase 1A)
- GTF2H1 (general transcription factor IIH subunit 1)
- COTL1 (coactosin like F-actin binding protein 1)
- AKTIP (AKT interacting protein)

Set: AA-12-SS68_10uM
Dose=10uM (Novartis)
